Gene list: tiabendazole-2840
Species: Homo sapiens
Database: Harmonizome dataset CMAP Signatures of Differentially Expressed Genes for Small Molecules
Set type: small molecule perturbation
Association: gene-small molecule associations by differential expression of gene following small molecule perturbation
Measurement: gene expression by microarray

Increased expression (99):
- A4GALT (alpha 1,4-galactosyltransferase (P1PK blood group))
- ACE2 (angiotensin converting enzyme 2)
- ADGRA2 (adhesion G protein-coupled receptor A2)
- AFDN (afadin, adherens junction formation factor)
- AGFG1 (ArfGAP with FG repeats 1)
- ALCAM (activated leukocyte cell adhesion molecule)
- ALDOB (aldolase, fructose-bisphosphate B)
- AR (androgen receptor)
- ARPIN (actin related protein 2/3 complex inhibitor)
- ATN1 (atrophin 1)
- ATP6V0A2 (ATPase H+ transporting V0 subunit a2)
- BAIAP2 (BAR/IMD domain containing adaptor protein 2)
- CCNJL (cyclin J like)
- CD300C (CD300c molecule)
- CD74 (CD74 molecule)
- CD82 (CD82 molecule)
- CFLAR (CASP8 and FADD like apoptosis regulator)
- CIZ1 (CDKN1A interacting zinc finger protein 1)
- CLMN (calmin)
- COL11A2 (collagen type XI alpha 2 chain)
- CUZD1 (CUB and zona pellucida like domains 1)
- DAPK2 (death associated protein kinase 2)
- DNAJA4 (DnaJ heat shock protein family (Hsp40) member A4)
- DPY19L1P1 (DPY19L1 pseudogene 1)
- DUSP10 (dual specificity phosphatase 10)
- ERCC4 (ERCC excision repair 4, endonuclease catalytic subunit)
- FAM30A (family with sequence similarity 30 member A)
- FBXW12 (F-box and WD repeat domain containing 12)
- FGF5 (fibroblast growth factor 5)
- GNRHR (gonadotropin releasing hormone receptor)
- GYG2 (glycogenin 2)
- HFE (homeostatic iron regulator)
- HNRNPM (heterogeneous nuclear ribonucleoprotein M)
- HPS1 (HPS1 biogenesis of lysosomal organelles complex 3 subunit 1)
- IBSP (integrin binding sialoprotein)
- IDS (iduronate 2-sulfatase)
- IFNAR1 (interferon alpha and beta receptor subunit 1)
- IL6ST (interleukin 6 cytokine family signal transducer)
- INPP4A (inositol polyphosphate-4-phosphatase type I A)
- KLRF1 (killer cell lectin like receptor F1)
- LIMCH1 (LIM and calponin homology domains 1)
- LRRFIP1 (LRR binding FLII interacting protein 1)
- LSM14B (LSM family member 14B)
- MAPK8IP2 (mitogen-activated protein kinase 8 interacting protein 2)
- MED18 (mediator complex subunit 18)
- MINDY2 (MINDY lysine 48 deubiquitinase 2)
- MINK1 (misshapen like kinase 1)
- MKRN3 (makorin ring finger protein 3)
- MNMIP1 (manchette microtubule inner protein 1)
- MRTFA (myocardin related transcription factor A)
- MSL3 (MSL complex subunit 3)
- NCOA2 (nuclear receptor coactivator 2)
- NF1 (neurofibromin 1)
- NOS1AP (nitric oxide synthase 1 adaptor protein)
- OGA (O-GlcNAcase)
- PGR (progesterone receptor)
- PICK1 (protein interacting with PRKCA 1)
- PLA2G6 (phospholipase A2 group VI)
- PLCB3 (phospholipase C beta 3)
- PPP2R3B (protein phosphatase 2 regulatory subunit B''beta)
- PRDM2 (PR/SET domain 2)
- PRKAR1B (protein kinase cAMP-dependent type I regulatory subunit beta)
- PRRG4 (proline rich and Gla domain 4)
- PTGIS (prostaglandin I2 synthase)
- PTHLH (parathyroid hormone like hormone)
- PTN (pleiotrophin)
- PTPN12 (protein tyrosine phosphatase non-receptor type 12)
- QTMAN (queuosine-tRNA mannosyltransferase)
- RASA3 (RAS p21 protein activator 3)
- RBMS2 (RNA binding motif single stranded interacting protein 2)
- RND2 (Rho family GTPase 2)
- SFTPB (surfactant protein B)
- SFXN3 (sideroflexin 3)
- SH2D3A (SH2 domain containing 3A)
- SH3BP2 (SH3 domain binding protein 2)
- SHFL (shiftless antiviral inhibitor of ribosomal frameshifting)
- SIDT2 (SID1 transmembrane family member 2)
- SKI (SKI proto-oncogene)
- SLC24A1 (solute carrier family 24 member 1)
- SLC2A6 (solute carrier family 2 member 6)
- SLC7A8 (solute carrier family 7 member 8)
- SPTLC2 (serine palmitoyltransferase long chain base subunit 2)
- STXBP5L (syntaxin binding protein 5L)
- TBC1D30 (TBC1 domain family member 30)
- TCP10L3 (t-complex 10 like 3 (pseudogene))
- TFEB (transcription factor EB)
- THNSL2 (threonine synthase like 2)
- TLE2 (TLE family member 2, transcriptional corepressor)
- TMEM63A (transmembrane protein 63A)
- TRD (T cell receptor delta locus)
- TRIB2 (tribbles pseudokinase 2)
- TRIM29 (tripartite motif containing 29)
- TRIM3 (tripartite motif containing 3)
- UCN (urocortin)
- VPS53 (VPS53 subunit of GARP complex)
- ZNF134 (zinc finger protein 134)
- ZNF137P (zinc finger protein 137, pseudogene)
- ZNF652 (zinc finger protein 652)
- ZNF862 (zinc finger protein 862)

Decreased expression (99):
- KDM7A (lysine demethylase 7A)
- RFNG (RFNG O-fucosylpeptide 3-beta-N-acetylglucosaminyltransferase)
- KDM5C (lysine demethylase 5C)
- CBX4 (chromobox 4)
- PLA2G3 (phospholipase A2 group III)
- LRP5 (LDL receptor related protein 5)
- ZNF350 (zinc finger protein 350)
- ITGA2 (integrin subunit alpha 2)
- PILRB (paired immunoglobin like type 2 receptor beta)
- STRN (striatin)
- ZNF428 (zinc finger protein 428)
- IRF1 (interferon regulatory factor 1)
- SUV39H1 (SUV39H1 histone lysine methyltransferase)
- TPRA1 (transmembrane protein adipocyte associated 1)
- ADAM15 (ADAM metallopeptidase domain 15)
- CYP1A1 (cytochrome P450 family 1 subfamily A member 1)
- RAB3D (RAB3D, member RAS oncogene family)
- ZNF571 (zinc finger protein 571)
- NDE1 (nudE neurodevelopment protein 1)
- ARHGEF17 (Rho guanine nucleotide exchange factor 17)
- GASK1B (golgi associated kinase 1B)
- ZNF204P (zinc finger protein 204, pseudogene)
- IPO8 (importin 8)
- ZNF365 (zinc finger protein 365)
- PHEX (phosphate regulating endopeptidase X-linked)
- RPAP2 (RNA polymerase II associated protein 2)
- GBF1 (golgi brefeldin A resistant guanine nucleotide exchange factor 1)
- TRAIP (TRAF interacting protein)
- PRKX (protein kinase cAMP-dependent X-linked catalytic subunit)
- TNS2 (tensin 2)
- DNMT3A (DNA methyltransferase 3 alpha)
- ARMC6 (armadillo repeat containing 6)
- BAK1 (BCL2 antagonist/killer 1)
- IRAK4 (interleukin 1 receptor associated kinase 4)
- CIC (capicua transcriptional repressor)
- PPP6R1 (protein phosphatase 6 regulatory subunit 1)
- NPL (N-acetylneuraminate pyruvate lyase)
- RHBDF2 (rhomboid 5 homolog 2)
- MC1R (melanocortin 1 receptor)
- RIPK4 (receptor interacting serine/threonine kinase 4)
- APBB3 (amyloid beta precursor protein binding family B member 3)
- SPATA2L (spermatogenesis associated 2 like)
- SALL2 (spalt like transcription factor 2)
- RRAGB (Ras related GTP binding B)
- NPIPB3 (nuclear pore complex interacting protein family member B3)
- GTF3C5 (general transcription factor IIIC subunit 5)
- UGGT2 (UDP-glucose glycoprotein glucosyltransferase 2)
- BCL11B (BCL11 transcription factor B)
- ANKRD36 (ankyrin repeat domain 36)
- IGFBP6 (insulin like growth factor binding protein 6)
- MBNL3 (muscleblind like splicing regulator 3)
- CIDEC (cell death inducing DFFA like effector c)
- NALF2 (NALCN channel auxiliary factor 2)
- SNHG3 (small nucleolar RNA host gene 3)
- SEMA4D (semaphorin 4D)
- CDK3 (cyclin dependent kinase 3)
- B9D2 (B9 domain containing 2)
- SNAI2 (snail family transcriptional repressor 2)
- MAFG (MAF bZIP transcription factor G)
- SUPT5H (SPT5 homolog, DSIF elongation factor subunit)
- ZNF665 (zinc finger protein 665)
- ENO2 (enolase 2)
- F8 (coagulation factor VIII)
- SYBU (syntabulin)
- C14orf93 (chromosome 14 open reading frame 93)
- CLN6 (CLN6 transmembrane ER protein)
- OLFML3 (olfactomedin like 3)
- ACTN4 (actinin alpha 4)
- RPL13P5 (ribosomal protein L13 pseudogene 5)
- AKT2 (AKT serine/threonine kinase 2)
- THRAP3 (thyroid hormone receptor associated protein 3)
- SMPDL3B (sphingomyelin phosphodiesterase acid like 3B)
- CHPF (chondroitin polymerizing factor)
- YY2 (YY2 transcription factor)
- AMDHD2 (amidohydrolase domain containing 2)
- ACTR8 (actin related protein 8)
- PLA2G10 (phospholipase A2 group X)
- MICALL2 (MICAL like 2)
- TENT5C (terminal nucleotidyltransferase 5C)
- LRRC8E (leucine rich repeat containing 8 VRAC subunit E)
- ARC (activity regulated cytoskeleton associated protein)
- DNAJB2 (DnaJ heat shock protein family (Hsp40) member B2)
- ITPRID2 (ITPR interacting domain containing 2)
- TRIM66 (tripartite motif containing 66)
- ANXA2P3 (annexin A2 pseudogene 3)
- LRRC37A2 (leucine rich repeat containing 37 member A2)
- MB (myoglobin)
- SLC44A1 (solute carrier family 44 member 1)
- USP6NL (USP6 N-terminal like)
- ATAD5 (ATPase family AAA domain containing 5)
- APOD (apolipoprotein D)
- DTX4 (deltex E3 ubiquitin ligase 4)
- SLC47A1 (solute carrier family 47 member 1)
- TGIF1 (TGFB induced factor homeobox 1)
- ERCC5 (ERCC excision repair 5, endonuclease)
- TTC33 (tetratricopeptide repeat domain 33)
- CENPO (centromere protein O)
- POLL (DNA polymerase lambda)
- DUSP2 (dual specificity phosphatase 2)
